nafcillin-3323
Homo sapiens, Harmonizome dataset CMAP Signatures of Differentially Expressed Genes for Small Molecules

Set type: small molecule perturbation
Association: gene-small molecule associations by differential expression of gene following small molecule perturbation
Measurement: gene expression by microarray

Increased expression (99):
- CELSR3 (cadherin EGF LAG seven-pass G-type receptor 3)
- PRKAA2 (protein kinase AMP-activated catalytic subunit alpha 2)
- SLC24A3 (solute carrier family 24 member 3)
- IGFBP5 (insulin like growth factor binding protein 5)
- SSX1 (SSX family member 1)
- EFR3B (EFR3 homolog B)
- SIRT5 (sirtuin 5)
- ATG3 (autophagy related 3)
- DRD2 (dopamine receptor D2)
- NDRG2 (NDRG family member 2)
- TTC38 (tetratricopeptide repeat domain 38)
- NADK (NAD kinase)
- ASB1 (ankyrin repeat and SOCS box containing 1)
- PCDH1 (protocadherin 1)
- COL6A2 (collagen type VI alpha 2 chain)
- RAB3B (RAB3B, member RAS oncogene family)
- RUFY3 (RUN and FYVE domain containing 3)
- NR4A2 (nuclear receptor subfamily 4 group A member 2)
- ADGRG2 (adhesion G protein-coupled receptor G2)
- NME5 (NME/NM23 family member 5)
- TNC (tenascin C)
- WFDC2 (WAP four-disulfide core domain 2)
- MUC5AC (mucin 5AC, oligomeric mucus/gel-forming)
- PLXNB3 (plexin B3)
- SEMA3E (semaphorin 3E)
- NPR3 (natriuretic peptide receptor 3)
- RAB6B (RAB6B, member RAS oncogene family)
- COL4A1 (collagen type IV alpha 1 chain)
- KRT6B (keratin 6B)
- TEF (TEF transcription factor, PAR bZIP family member)
- RHEB (Ras homolog, mTORC1 binding)
- ZNF552 (zinc finger protein 552)
- ZDHHC14 (zDHHC palmitoyltransferase 14)
- INHBA (inhibin subunit beta A)
- GFER (growth factor, augmenter of liver regeneration)
- DHRS7 (dehydrogenase/reductase 7)
- PAX5 (paired box 5)
- LILRB2 (leukocyte immunoglobulin like receptor B2)
- EXT1 (exostosin glycosyltransferase 1)
- UBXN1 (UBX domain protein 1)
- TRMT1 (tRNA methyltransferase 1)
- NOVA2 (NOVA alternative splicing regulator 2)
- DGKQ (diacylglycerol kinase theta)
- RUNX1 (RUNX family transcription factor 1)
- ARSD (arylsulfatase D)
- PLXNC1 (plexin C1)
- FAM30A (family with sequence similarity 30 member A)
- IL5RA (interleukin 5 receptor subunit alpha)
- HABP4 (hyaluronan binding protein 4)
- KCNH6 (potassium voltage-gated channel subfamily H member 6)
- ZNF589 (zinc finger protein 589)
- CEACAM1 (CEA cell adhesion molecule 1)
- OXCT2 (3-oxoacid CoA-transferase 2)
- CLGN (calmegin)
- ST8SIA3 (ST8 alpha-N-acetyl-neuraminide alpha-2,8-sialyltransferase 3)
- CAMSAP1 (calmodulin regulated spectrin associated protein 1)
- HNRNPA3P1 (heterogeneous nuclear ribonucleoprotein A3 pseudogene 1)
- CTSF (cathepsin F)
- RPS28 (ribosomal protein S28)
- FEZ1 (fasciculation and elongation protein zeta 1)
- SLC35E2A (solute carrier family 35 member E2A (pseudogene))
- HOXC4 (homeobox C4)
- NOL10 (nucleolar protein 10)
- ELAVL3 (ELAV like RNA binding protein 3)
- RETN (resistin)
- KCNK10 (potassium two pore domain channel subfamily K member 10)
- ATN1 (atrophin 1)
- PIGR (polymeric immunoglobulin receptor)
- B9D2 (B9 domain containing 2)
- CCDC40 (coiled-coil domain 40 molecular ruler complex subunit)
- BCAM (basal cell adhesion molecule (Lutheran blood group))
- PPFIBP2 (PPFIB scaffold protein 2)
- ELL2 (elongation factor for RNA polymerase II 2)
- CFAP410 (cilia and flagella associated protein 410)
- GRK4 (G protein-coupled receptor kinase 4)
- NECTIN3 (nectin cell adhesion molecule 3)
- ATP1A3 (ATPase Na+/K+ transporting subunit alpha 3)
- SLC52A1 (solute carrier family 52 member 1)
- TMEM63A (transmembrane protein 63A)
- HFE (homeostatic iron regulator)
- SLC9A5 (solute carrier family 9 member A5)
- XIST (X inactive specific transcript)
- TAOK2 (TAO kinase 2)
- PARD6B (par-6 family cell polarity regulator beta)
- SLC12A4 (solute carrier family 12 member 4)
- USP46 (ubiquitin specific peptidase 46)
- FSCN3 (fascin actin-bundling protein 3)
- SFI1 (SFI1 centrin binding protein)
- SLC1A4 (solute carrier family 1 member 4)
- ATP6V1D (ATPase H+ transporting V1 subunit D)
- PMCHL1 (pro-melanin concentrating hormone like 1 (pseudogene))
- RAB33A (RAB33A, member RAS oncogene family)
- SPTBN1 (spectrin beta, non-erythrocytic 1)
- COPZ2 (coat protein complex I subunit zeta 2)
- CYP7B1 (cytochrome P450 family 7 subfamily B member 1)
- BIN1 (bridging integrator 1)
- NUDT7 (nudix hydrolase 7)
- PDE3B (phosphodiesterase 3B)
- OR2F1 (olfactory receptor family 2 subfamily F member 1)

Decreased expression (95):
ACADSB, ADAM15, ADAP2, ALKBH4, ANP32A-IT1, ANXA2P3, ARHGAP11A, ARVCF, C19orf73, C5AR2, CCP110, CLCN5, CLDND1, CPAP, CYP20A1, CYP4F12, DCP1A, DDIT3, DEAF1, DGAT1, EIF2S3, ENO3, ERN2, ETAA1, EXOC6B,
FGD1, FLCN, GEMIN8, GINS4, GIT1, GTF2H3, GUSBP3, H1-4, H2AC13, H2AC16, H4C6, HCAR3, HIRA, HIVEP3, HOXC10, HOXC5, HSPA1L, IKZF5, IL4R, IRF9, KCNK12, LPXN, LRRC37A3, MAST3, MBTPS2,
MCOLN1, N4BP3, NDUFAF7, NPY5R, NXPH4, ONECUT2, OPA3, OTUB2, PCDHA6, PCDHGB5, PIGQ, PLA2G4C, PLCD1, PLEKHM2, PLEKHO2, PRKAR1B, PRR14L, RAB30, RNF146, ROM1, RPGRIP1L, RPL23AP32, S100A9, SCN1B, SIRAL2,
SUZ12P1, TBC1D2, THBS3, TMEM209, TMEM242, TMEM254, TPCN1, TRAF2, TTLL1, ULBP2, USB1, VLDLR, WDR62, WDR76, WDR91, ZKSCAN3, ZNF134, ZNF350, ZNF586, ZNF652
